GSE164529 0 V 2 TAMOXIFEN HUMAN
Homo sapiens, Enrichr library RummaGEO DrugPerturbations 2025

Study: GSE164529
Set type: genes differentially expressed after treatment with a drug or compound
Resource: https://rummageo.com/

Up-regulated or higher (943):
ABCA1, ABCC1, ABCC3, ABCC4, ABHD12, ABHD17C, ABHD6, ABLIM1, ABRACL, ABTB3, ACOX1, ACP6, ACSL4, ACSL5, ACSS1, ACTA2, ADAM19, ADCY5, ADD3, ADGRA3, ADGRF1, ADGRG2, ADGRV1, ADORA2B, ADRA1B,
AFF1, AGO2, AIG1, AJUBA, AKAP1, AKAP12, AKR1B10, AKR1C1, ALDH18A1, ALDH1A3, ALDH3A1, ALPK3, AMPH, ANG, ANGPTL2, ANK1, ANKRD1, ANKRD10, ANKS6, ANTXR1, AOPEP, APBB1, APBB2, APP, AQP2,
AQP3, ARAP3, AREG, ARFGEF3, ARHGAP26, ARHGAP9, ARHGEF25, ARHGEF3, ARHGEF6, ARIH2, ARMCX2, ARNT2, ARRB1, ARSJ, ASB9, ASIC1, ASPH, ATP1B1, ATP7B, ATP8B2, ATP9A, AUTS2, AXIN2, B3GNT3, B3GNT9,
B4GALNT3, B4GALT1, B4GALT5, B4GALT6, BACE1, BACE2, BAG1, BAIAP2L1, BAMBI, BCAS1, BCL11B, BCL6, BCL9, BDKRB2, BECN1, BEND7, BFAR, BHLHE40, BLCAP, BLVRA, BMF, BMP7, BMPR1B, BPIFA1, BPIFA2,
BPIFB1, BTC, BTG2, BTG3, C1orf115, C1orf116, C1S, C2CD2, C2orf72, C6orf118, CABLES1, CACNA1C, CACNA2D2, CACNG6, CADPS2, CALD1, CAMK1D, CAPN13, CAPN2, CAPN8, CAPSL, CARMIL1, CASP7, CCDC28A, CCDC33,
CCDC50, CCDC71L, CCN2, CCNJL, CCNO, CCT6A, CD109, CDC20B, CDC42EP3, CDK13, CDKL5, CDKN2B, CDON, CEACAM1, CEACAM6, CECR2, CENPV, CERK, CFAP57, CFAP90, CFAP95, CGNL1, CHD3, CHD6, CHDH,
CHKA, CHMP1B, CLCN2, CLCN4, CLMN, CMPK2, CNKSR3, CNNM1, CNNM2, COA1, COBL, COL27A1, COL3A1, COL5A2, COPZ2, COQ10A, CORIN, CPE, CRACR2A, CREB3L1, CREB3L2, CRTC3, CSGALNACT1, CTBP2, CTDSP2,
CTF1, CTSV, CUEDC1, CXADR, CXCL1, CXCL17, CXCL8, CYBRD1, CYFIP2, CYP2U1, CYP4V2, CYTH3, DAPK1, DAPK2, DCAF5, DDIT3, DDIT4, DENND11, DENND2B, DESI2, DHCR24, DHRS3, DIPK1A, DMRTA1, DNAAF11,
DNAH11, DNAH5, DNAJB1, DNAJC22, DOCK5, DOCK8, DPY19L1, DRAM1, DRC9, DTX3L, DTX4, DUSP10, DUSP4, DUSP6, DVL3, EDARADD, EDEM1, EDN1, EEF1AKMT4, EEF1AKMT4-ECE2, EEF2K, EEPD1, EFEMP1, EFNA5, EFNB3,
EGFR, EGLN3, EGR1, EIF2B5, ELAPOR1, ELF5, ELL2, EMP1, ENTPD3, ENTPD4, EPAS1, EPB41L1, EPOP, ERC1, ERC2, ERGIC1, ERI3, ETS2, ETV4, ETV5, ETV6, EVX1, EXT2, EYA2, EYA4,
F2R, F2RL1, FAM120C, FAM131B, FAM149A, FAM171A1, FAM174B, FAM43A, FAM89A, FANK1, FARP1, FAT1, FBLIM1, FBN1, FBXO32, FGD6, FGF13, FGFR2, FHL2, FIGNL1, FJX1, FN1, FNBP1, FNDC3B, FNIP2,
FOSL1, FOXA1, FOXN3, FOXO1, FOXQ1, FRAT2, FRMD5, FRMPD3, FST, FXYD6-FXYD2, FYN, FZD7, GABARAPL1, GAD1, GALNT10, GALNT12, GALNT14, GALNT15, GALNT17, GALNT18, GAREM1, GATM, GBA2, GCNT1, GFOD1,
GFPT2, GHRHR, GLDN, GLI3, GLIPR2, GLP2R, GLYAT, GMDS, GNAO1, GNG10, GNG4, GOLM1, GPC4, GPR143, GPR160, GPR161, GPR37, GPRC5A, GPRC5B, GPT2, GPX2, GRB10, GRIK3, GRK5, GSTM1,
GSTM4, GUCY1A1, GUCY1A2, GUCY1B1, GXYLT2, GYG2, H2AZ2, H6PD, HAPLN3, HBEGF, HDAC4, HERC3, HERPUD2, HEY1, HHEX, HIPK2, HIVEP2, HMGCS2, HOMER2, HOOK2, HOXA1, HOXA13, HOXB3, HOXB4, HOXB7,
HOXB9, HOXC13, HOXD8, HS6ST2, HSBP1L1, HSD17B3, HTRA1, HUNK, ICAM1, IDS, IFFO2, IFNGR1, IFNGR2, IFT20, IFT54, IFT57, IGF2BP1, IGF2BP2, IGFBP5, IGFBPL1, IL10RB, IL17D, IL6R, INPP1, INPP5A,
IQCJ-SCHIP1, IRF1, IRF2BP2, IRF8, ISM1, ITGB3, ITGB5, ITGB6, ITIH2, ITM2C, ITPR1, ITPRIPL2, JCAD, KAZALD1, KBTBD11, KCNC4, KCNH8, KCNQ2, KCNU1, KCTD1, KDR, KIAA0319L, KIAA0513, KIAA1217, KIAA1549,
KIAA1671, KIF13B, KIF5C, KLF10, KLF5, KLHDC2, KLHL2, KLHL24, KLHL5, KPNA7, KRT20, KRT4, KRT7, KRT76, KRT86, L3HYPDH, LAMB1, LAMC1, LAMC2, LANCL2, LARP6, LDB3, LEF1, LGI2, LHX6,
LIF, LIMCH1, LIMD1, LIMK2, LIPG, LIPH, LMCD1, LMLN, LMO4, LMO7, LOC102724023, LOC102724428, LOXL1, LPAR1, LPCAT3, LPP, LRCH3, LRG1, LRIG3, LRP11, LRRC37A3, LRRC4, LRRC8C, LRRK1, LSG1,
LXN, LYPD1, LYSMD4, MAB21L4, MAF, MAGEF1, MALL, MAP1B, MAP3K13, MAP3K15, MAP3K5, MAP3K9, MAP4K4, MAP6, MAP7, MAPKAPK2, MAPRE2, MARCHF10, MARCHF8, MARK1, MCC, MCCC1, MCIDAS, MED9, MEF2C,
MEIS2, MFHAS1, MFSD6, MINPP1, MITF, MMAB, MMD, MMP9, MORC4, MORN5, MPG, MPZ, MRAS, MRLN, MRPL32, MRPS17, MRPS24, MTCL1, MTFR1L, MTHFD1L, MTMR1, MXI1, MXRA8, MYADM, MYC,
MYLIP, MYO10, MYO18A, MYO1E, MYOM2, NAA40, NANOS1, NAV2, NBPF8, NCALD, NCBP2AS2, NCEH1, NCF2, NCMAP, NDRG1, NEDD9, NEK6, NEO1, NFIA, NFIX, NFKBIE, NFKBIZ, NFRKB, NHSL2, NIPAL3,
NIPSNAP2, NKX3-1, NMNAT2, NOL4L, NOTCH2, NPAS2, NPPC, NR2F1, NRP2, NT5DC2, NTN4, NUAK1, NUAK2, NUDT4, NUDT4B, NWD2, NXN, OAF, OAT, OLFM4, OLFML2A, OR2I1, ORAI2, ORAI3, OSBPL10,
OSBPL1A, OTUB2, OTUD5, OTUD7B, OTULINL, P2RX5, P4HA2, PABPC1, PABPC4, PALD1, PALLD, PALM2AKAP2, PALMD, PAQR8, PARD3B, PARP9, PAX9, PCDH1, PCOLCE2, PCTP, PDCD7, PDE4D, PDE5A, PDHA1, PDIA5,
PDXDC1, PEG10, PELI2, PFKFB2, PFKFB3, PGCKA1, PGM1, PGM2L1, PGPEP1, PHC1, PHF8, PHGDH, PHKA2, PHLDB2, PI4K2A, PIAS2, PITPNC1, PITPNM3, PLA2G10, PLAGL1, PLAGL2, PLEKHG1, PLEKHH2, PLEKHO1, PLEKHS1,
PMEPA1, PNMA2, PNPLA3, PNPLA4, POFUT1, POLR2H, POLR3E, PPARG, PPFIBP2, PPM1E, PPP1R9A, PPT1, PRG2, PRICKLE2, PRIMA1, PRKAB1, PRKCA, PRKD1, PRKD3, PRNP, PRPS1L1, PRPS2, PRSS16, PSMD2, PSPH,
PSTPIP2, PTCH1, PTK2B, PTK7, PTPN13, PTPRB, PTPRE, PTPRJ, PXDC1, PXK, PXYLP1, QARS1, QKI, QPCT, QSOX2, RAB15, RAB32, RAB6B, RAB9B, RAET1G, RAI14, RAI2, RALGAPA2, RAP2B, RAPGEF2,
RASL10B, RASL11A, RASSF2, RBM20, RBMS2, RBPMS2, RCAN1, RCBTB1, RCN1, RDH10, REPS2, REXO2, RFT1, RFXAP, RGCC, RGS10, RGS2, RHBDL3, RHOBTB2, RILPL2, RIMS4, RIPK4, RNASE4, RND1, RND3,
RNF130, RNF144A, RNF144B, RNF145, RNF157, RNF170, RPL22L1, RPL35A, RSPH1, RTL5, RTL6, RUNX1, RUNX2, RXRG, S100A2, S100P, S1PR2, SAP30L, SASH1, SAT2, SATB1, SATB2, SAXO2, SBK1, SCNN1A,
SCUBE3, SDC2, SEC14L1, SEC14L2, SEC14L3, SEC61A1, SEL1L3, SELL, SEPTIN3, SEPTIN6, SERPINA12, SERPINA6, SERPINB1, SERPINB5, SERPINB6, SERPINB9, SERTAD2, SETBP1, SGCE, SGMS2, SGPP2, SH3BP4, SH3D19, SH3KBP1, SH3PXD2A,
SH3YL1, SHISAL1, SHROOM1, SIK2, SIM2, SIRPA, SIX1, SIX2, SLC1A1, SLC1A7, SLC22A23, SLC23A1, SLC25A20, SLC29A3, SLC2A10, SLC2A12, SLC35F6, SLC37A3, SLC38A1, SLC41A1, SLC44A3, SLC44A5, SLC47A1, SLC4A4, SLC4A8,
SLC51A, SLC7A6, SLC9A7, SLIT3, SMAD3, SMAD9, SMARCA1, SMARCA2, SMARCD3, SMCO4, SMIM20, SMIM29, SMKR1, SMOX, SNTB1, SOBP, SORL1, SOWAHC, SOX2, SOX21, SOX4, SOX9, SP8, SPATA13, SPATS2L,
SPECC1, SPIRE2, SPOCK1, SPRED2, SPRING1, SPRY1, SPRY4, SPTB, SPTBN1, SRGAP2, SRPRB, ST3GAL1, ST3GAL5, STARD3NL, STAT3, STAT4, STAT5B, STK17A, STK17B, STN1, STRA6, SULF1, SULF2, SUSD4, SYAP1,
SYBU, SYNM, SYS1, SYT17, SYT9, TAFA5, TAGLN, TANC2, TBC1D14, TBC1D16, TBC1D2B, TBC1D8, TBCCD1, TBX3, TCF7L2, TCIM, TCP11L2, TDRD1, TEKT1, TENT4B, TFDP2, TGFA, TGFB2, TGFBI, TGFBR2,
TGM2, TIAM1, TIMP3, TIPE3, TJP2, TK2, TLCD2, TLCD3A, TMC7, TMCC3, TMED4, TMEM185A, TMEM231, TMEM41A, TMEM44, TMEM45B, TMEM59, TMEM63C, TMEM69, TMEM86A, TMEM97, TMEM98, TMPRSS2, TMPRSS4, TMSB15C,
TMSB4X, TMTC1, TNFAIP3, TNFRSF10B, TNFRSF19, TNFRSF1A, TNFRSF21, TNFSF15, TNIK, TNRC6A, TNS3, TOX3, TP53INP1, TP63, TPM2, TRAF3, TRAK1, TRAM1, TRANK1, TRIB1, TRIM14, TRIM2, TRIM31, TRIM71, TRIO,
TRPM6, TSC22D1, TSC22D3, TSHZ1, TSHZ3, TSPAN3, TSPAN5, TSPYL2, TTC29, TTC6, TTLL11, TTLL4, TWNK, TXNDC5, TXNRD3, UBAC2, UBAP1, UBD, UBE2D4, UBE2L6, UGDH, ULBP2, URGCP, UROS, USP40,
UST, VASH1, VCL, VEGFA, VEZF1, VIL1, VOPP1, VSIR, WASHC2C, WDFY2, WDR49, WIPI1, WNT4, WNT5A, WSB2, WWC3, XPNPEP1, XXYLT1, XYLT1, YEATS2, YKT6, YPEL2, ZC3H12C, ZCCHC14, ZCCHC24,
ZDHHC3, ZDHHC7, ZDHHC9, ZFAND4, ZFP36L1, ZFP36L2, ZFTA, ZNF275, ZNF346, ZNF367, ZNF462, ZNF488, ZNF610, ZNF618, ZNF704, ZNF713, ZNF827, ZNFX1

Down-regulated or lower (625):
IRF6, MEIOC, CXorf65, PODXL, BMP5, PCDHA5, FAM131A, NMNAT1, PRELID2, ID2, PKIA, ANKRD34B, PADI2, EMC10, LRATD1, TTC39A, KRT24, NCOA3, ACSS3, NEDD4L, MRPS5, CITED2, ABLIM3, MACF1, CSTF2T,
ARHGAP36, RET, GFRA1, TAF3, DNMT3B, CACNB4, SYT10, GBP2, DGKA, AMZ1, EPHA6, EGR3, DQX1, SYNE3, ZNF185, CENPW, ODF2, RCBTB2, FKBP4, SYNPO2, ASCL1, PGM5, SOAT2, COL4A5, FAM221A,
TTC5, BTN2A1, ATXN1, MFAP2, GSTK1, GREB1, ARRDC3, NXPH3, CFLAR, CNGB3, ZNF438, DSCAM, ENPP5, MMRN2, SLC71A1, NRCAM, CAB39L, FHIP1A, ZAN, CALM1, TULP4, GATA4, CPPED1, FAR2, GAB2,
PPP3CA, TMEM64, SYK, MLLT10, SPART, PPIC, ISOC1, ST6GALNAC2, SLC8A1, MCHR1, MGST3, PTGER3, BASP1, ACBD5, C1orf226, SCRN1, PTPRG, PTPN14, CD9, RHBG, ZSWIM5, SPAM1, MAPT, TEX14, KLF6,
ZNF274, FBP1, PLA2G3, AMFR, BAG3, HSPB8, TAOK3, SCIN, AGAP2, KCNK2, EPB41L5, TIPE1, NBPF15, PLP2, ZNF433, RGS16, RBL2, ASCL2, TUBA1A, PDZK1, PFKM, ADCY1, AGR3, RLN2, ANXA9,
NCAM2, ADGRL2, DHRS2, CADPS2, CDK5RAP2, NECAB1, ESYT1, SLC1A2, SLC6A14, ATF7, TEF, ZNF229, ORMDL2, JARID2, PRR15L, SACK1E, ABCG2, PKP4, UBE4B, NECTIN3, MASTL, SLC5A6, TNFRSF11B, ABI1, CDCA3,
NOS1AP, GALNT6, E2F8, PTPRK, TOMM6, HHIPL2, LURAP1L, MKX, TIMP2, DARS2, S1PR3, SACK1B, IL1R1, SERTAD3, EVL, SQOR, KLF4, MCM10, RAB6C, PCP4, BCL2, NKAIN1, IGF1R, GHR, CD99,
SLC38A1, MALRD1, SECTM1, ADAMTS12, RBM17, GGCT, AMOT, PATL1, TBX20, CD24, PGR, TMEM164, TESMIN, PYROXD2, ZFAND2A, EPS15L1, SMPDL3A, TPBG, ST6GALNAC4, SP140L, TBC1D9, SHISA9, MTSS1, NEK3, ANXA6,
NBPF4, MDN1, PTPDC1, ARHGAP24, CYP27B1, TENT5A, CASS4, GSE1, GALNTL6, SGCB, PCSK9, COQ10B, MAPK13, FANCC, FZR1, WIPF1, RRP36, NPR1, NCAPD3, SERPINA3, PRPF3, SLC39A6, SGMS1, CAV1, TCHH,
CYCS, IFI30, CASP2, TRDN, ELP3, IPO9, MTMR7, MPP7, CYRIA, SUN1, DKK2, SLC9A2, SLC25A30, ENPEP, GPX3, TMEM154, INKA2, RHOBTB3, PPP1R10, ODAM, FRAS1, MTMR11, FOSL2, KALRN, NRBP1,
DNAJC6, SLC7A2, MEAK7, TCP11L1, GRAMD2A, GCNT2, ARHGEF26, LYPD6, PGLYRP4, DCLK1, IGSF1, SLC16A6, POF1B, CD163L1, PKIB, B3GALNT1, PLXDC2, HIVEP3, CRACDL, MAN1A1, EPHA7, FRMD4A, MOCOS, ZNF418, ZNF311,
KRT13, HDDC2, KCTD7, PTPN21, BZW2, SFXN2, VPS36, PCDHB5, HEY2, NSUN2, ZNF829, TULP3, CXCL12, MYL12B, STOM, ESR1, KIF13A, PRRG1, MB21D2, CCDC187, H3-3B, SECISBP2, BABAM2, RSU1, FREM2,
ACOT1, TRA2A, ATP5F1C, PDSS1, SPTLC3, ARHGAP10, H2BC11, HECW2, HMCN1, PKP1, NR2F2, TMPRSS4, SP8, KYNU, CMBL, SOX3, TSPAN13, CDH26, APOD, PTPRQ, PRXL2A, GDI2, LIN7A, ZWINT, SLCO3A1,
TRAF5, CNNM4, SYNDIG1, RNASET2, LPAR5, FLNB, ING3, SUSD2, CHRNB1, DHTKD1, CRABP2, STC2, MBNL2, THSD4, TRNAU1AP, PCDH7, METAP2, ACAD11, MAT1A, RAC2, PTGES, SIPA1L2, IGSF3, LONRF2, CADM1,
GLRA3, FIGN, PDGFRL, TPM3, CARD8, TET2, DIP2C, TMEM26, UGT1A6, MYB, STMN1, NEB, COL12A1, GATA3, EFHD1, JAG1, SYT12, RAPH1, SEMA5A, VWA7, FOXI1, PPP1R3C, NBPF10, PTS, MRM2,
CDK6, MED13L, SMIM30, ASRGL1, STUM, STC1, BRD2, CNTN5, FMN1, STARD13, SOCS2, PCDHB16, PITRM1, SLC7A8, BMP4, TRPV3, FAM234B, GALNT15, PCED1B, TLE1, ATP5IF1, TOX4, DLX3, ANXA8L1, PAPSS1,
TFAP2C, PCDHB8, C5AR2, CAV2, PRC1, SRGAP2C, MSX2, CDSN, SCUBE2, ALDH1L2, HTATIP2, ITM2A, STAM, HEBP1, KAT6B, MUC16, PLEKHA6, PPM1H, TMED8, SMTNL2, BNIPL, SLFN11, AHNAK, PPM1K, KRT15,
CRYBG1, DDAH1, FAM177A1, HIP1, SEC23B, PER3, TAGLN2, KCNJ8, CLSTN2, S100A14, TPD52L1, EFNB2, OLFM1, TUBGCP3, HMGN3, DNAJC1, NCKAP5, LARP4B, ZMYND11, KATNAL1, DTNA, INTU, NUDT19, ANKRD6, CIART,
SLC66A3, LHX1, JAK1, P2RY6, HNRNPA2B1, TFPI, BLACAT1, ZSCAN9, MAGEC3, ADAMTS19, IRX2, RAB37, CA12, HRNR, DCAF4, GULP1, GTPBP4, TINCR, SHISA2, SCNN1B, EML5, KCNMB4, AOX1, SMC1A, TRIM36,
ITPRID2, AKR1C2, MTHFD1, IDI1, ELAPOR2, MRFAP1, MICA, ZNF772, SIDT1, MYBL1, AP1S1, TMSB10, MAFB, CALCR, ART4, MYOF, KRT18, PLCB1, SGK1, METTL4, MICAL2, MICB, FSIP2, AMER2, STK31,
HUWE1, L1CAM, NT5E, OGFRL1, RNF43, EZR, AMIGO2, EZH1, SLC35E1, GPR139, PCDH10, PCDHB3, IL17RE, MGST1, RGL3, SORCS1, LYPD6B, PIP4K2C, TMEM139, STXBP1, ARL3, CD44, GALM, KIAA0040, CLDN7,
TNFRSF14, DHDDS, SLC39A8, PRPH2, MXRA5, DIRAS2, CDCA8, FGF12, CISH, E2F6, COL9A2, KCNK1, PRKG1, SFXN3, CA2, FLVCR2, MEIS1, CYP26B1, MSRB2, GABPB2, CTC1, CCN5, CD55, H4C15, DNALI1,
P2RY2, PEX11A, ZNF804A, KCNK6, BCO1, TLE4, H2BC21, KLK6, CHMP4B, PAFAH2, RAMP3, STAT6, SYT1, UBE2QL1, XBP1, BST2, TMEM178B, NPY5R, CCR1, SKIDA1, NALF1, TLN2, GDPD3, FLRT3, GPR157,
RAB11FIP1, NUDT5, KIFAP3, PECR, DST, TENT5B, TRAF3IP2, TENM3, ACKR3, CMTR1, LYPD3, FBH1, SPANXA2, AKR1E2, SLC24A3, NPY1R, GBE1, LRRFIP2, SERPINA5, SLC4A10, KCNN4, HFE, SMYD2, WBP11, CEP15,
GPR148, POTEI, SEPHS1, CFDP1, SYTL5, PYGL, STARD5, MGLL, SERPINB8, ADAM2, RAB31, REXO5, ENTREP1, PI15, FILIP1L, PRLR, RAB3D, PLXNA4, SLC16A2, TENT5C, ZNF300, CEMIP2, SLC35D4, CDC123, PCDHB13
